Set: Azithromycin (hydrate)_Panc 03.27
Species: Homo sapiens
Database: Harmonizome dataset Tahoe Therapeutics Tahoe 100M Perturbation Atlas
Description: Azithromycin (hydrate) perturbation in Panc 03.27 cell line (Tahoe Therapeutics)
Set type: drug perturbation
Association: gene-drug perturbation associations by differential expression of gene following drug perturbation
Measurement: gene expression by RNA-seq

Increased expression (100):
ITGA2 TPT1 TXNIP VMP1 RPS12 RPS8 RPS3 DCBLD2 HSP90AB1 RACK1 PCLO RPS6 CTNNA1 MT2A RPL37A RPS29 BCAR3 HSP90AA1 NR3C1 WWC1 RPL26 LAMB3 RPL21 RPS2 RPS25
SH3KBP1 ABTB2 RPS23 RPS7 STAT1 TMF1 NPM1 AREG MYO1E CALM2 RPL12 FHIT RPL38 RPL23 RPL36A AKAP12 BCL2L1 RPL9 RPLP2 SIPA1L1 RPS27A SMAD3 HNRNPU AFDN KLF6
RPS27 DSG2 RPL10A ANP32B BZW1 BPTF BNIP3 NACA RPL17-C18orf32 EFNA5 IL1RAP EXT1 PITPNC1 DHX36 HIVEP2 RPL37 RPL11 BOD1L1 BTBD9 IFIT2 WWTR1 RPL31 KIF5B ANKRD12 RPS10
MAL2 RPL27 IMMP2L NRIP1 RPS21 NAP1L1 RSL24D1 IQCJ-SCHIP1 FZR1 ARHGAP5 EIF5B NFE2L1 SVIL PATJ SQSTM1 DOCK5 PRPF40A SERINC1 H1-4 TBC1D8 ATP2C1 GPHN B4GALT5 RSL1D1 UMAD1

Decreased expression (100):
MUC4, PABPC1, PTMA, FUT8, DLG1, F3, HMGA1, RNF213, TMSB4X, FTH1, ANXA2, MUC16, IGFBP3, TMSB10, EMP1, POTEF, YWHAZ, EZR, MYO6, TMEM123, RUNX1, FN1, PKM, CLIP4, HLA-B,
NDRG1, MAML2, MBOAT2, ASPH, TBL1XR1, ERO1A, APLP2, TPM4, GPRC5A, LMO7, CCNL1, FNDC3B, POLR2A, HERC4, SULF2, RPL35A, IGF2BP2, KRT17, MYOF, MBNL2, ACTN4, TSC22D2, YBX1, CD2AP, LDHA,
HUWE1, ANLN, FOSL1, CAV1, HSP90B1, LOC112694756, LOC102724023, PCBP2, CANX, WDR45B, TMOD3, RBM39, KRT18, GNAS, KRT7, KRT19, PTPRJ, PPDPF, ARF4, DAPK1, C3, FOS, NAV2, TOP2A, SORBS2,
RICTOR, ANXA1, SERPINB1, HLA-A, INPP4B, PLAU, ZNF207, ZNF148, CALR, ZC3HAV1, UBA6, ITGB4, SLCO3A1, MORF4L2, NPEPPS, SMC4, RBPJ, ARHGEF3, EPS8, WARS1, SPAG9, KDM2A, TIPARP, AHNAK, ESYT2
